Gene list: GSE149075_2_v_4_foxa2_mouse
Species: Mus musculus (genes given as human orthologs)
Database: Harmonizome dataset RummaGEO Gene Perturbation Signatures
Description: rna seq wt veh liver age 8 12 weeks vs rna seq foxa2 ko gw4064 liver age 8 12 weeks (RummaGEO, )
Study: GSE149075
Link: https://rummageo.com/term-search?q=GSE149075
Set type: gene perturbation
Association: gene-gene perturbation associations by differential expression of genes across RNA-seq samples from NCBI GEO
Measurement: gene expression by RNA-seq

Increased expression (127):
- TLCD4 (TLC domain containing 4)
- ACBD3 (acyl-CoA binding domain containing 3)
- CNMD (chondromodulin)
- CACNG1 (calcium voltage-gated channel auxiliary subunit gamma 1)
- NET1 (neuroepithelial cell transforming 1)
- DHRS9 (dehydrogenase/reductase 9)
- ZC3H8 (zinc finger CCCH-type containing 8)
- ANKRD49 (ankyrin repeat domain 49)
- ATG16L2 (autophagy related 16 like 2)
- ADAM28 (ADAM metallopeptidase domain 28)
- MDN1 (midasin AAA ATPase 1)
- SOWAHB (sosondowah ankyrin repeat domain family member B)
- DUSP3 (dual specificity phosphatase 3)
- SPECC1 (sperm antigen with calponin homology and coiled-coil domains 1)
- DLL1 (delta like canonical Notch ligand 1)
- PPL (periplakin)
- ZBTB20 (zinc finger and BTB domain containing 20)
- PRPF19 (pre-mRNA processing factor 19)
- PTAR1 (protein prenyltransferase alpha subunit repeat containing 1)
- TMEM71 (transmembrane protein 71)
- GPRC5C (G protein-coupled receptor class C group 5 member C)
- COPA (coat protein complex I subunit alpha)
- SLC16A7 (solute carrier family 16 member 7)
- IL20RB (interleukin 20 receptor subunit beta)
- CRYBG3 (crystallin beta-gamma domain containing 3)
- NMRK1 (nicotinamide riboside kinase 1)
- TBL3 (transducin beta like 3)
- ORMDL3 (ORMDL sphingolipid biosynthesis regulator 3)
- GSDME (gasdermin E)
- CHMP4C (charged multivesicular body protein 4C)
- DNAH1 (dynein axonemal heavy chain 1)
- TRIM6 (tripartite motif containing 6)
- SLC51B (SLC51 subunit beta)
- DDAH1 (dimethylarginine dimethylaminohydrolase 1)
- PRSS48 (serine protease 48)
- TM4SF4 (transmembrane 4 L six family member 4)
- SEC31A (SEC31 homolog A, COPII component)
- PAXX (PAXX non-homologous end joining factor)
- LAMTOR1 (late endosomal/lysosomal adaptor, MAPK and MTOR activator 1)
- PITPNM2 (phosphatidylinositol transfer protein membrane associated 2)
- ALPL (alkaline phosphatase, biomineralization associated)
- TRIO (trio Rho guanine nucleotide exchange factor)
- PLPP2 (phospholipid phosphatase 2)
- SLC16A6 (solute carrier family 16 member 6)
- HES1 (hes family bHLH transcription factor 1)
- SLC19A1 (solute carrier family 19 member 1)
- FAM81A (family with sequence similarity 81 member A)
- DUS1L (dihydrouridine synthase 1 like)
- FMO2 (flavin containing dimethylaniline monoxygenase 2)
- INHBA (inhibin subunit beta A)
- SLC17A4 (solute carrier family 17 member 4)
- TAF1D (TATA-box binding protein associated factor, RNA polymerase I subunit D)
- CNBD2 (cyclic nucleotide binding domain containing 2)
- CRLS1 (cardiolipin synthase 1)
- CXADR (CXADR cell adhesion molecule)
- AK4 (adenylate kinase 4)
- POLR3E (RNA polymerase III subunit E)
- GM2A (ganglioside GM2 activator)
- LRATD2 (LRAT domain containing 2)
- TGFBR2 (transforming growth factor beta receptor 2)
- PUSL1 (pseudouridine synthase like 1)
- TFCP2L1 (transcription factor CP2 like 1)
- GLP1R (glucagon like peptide 1 receptor)
- MAL2 (mal, T cell differentiation protein 2)
- RHBDF1 (rhomboid 5 homolog 1)
- ADGRL2 (adhesion G protein-coupled receptor L2)
- PABPC4 (poly(A) binding protein cytoplasmic 4)
- SLC30A1 (solute carrier family 30 member 1)
- ERO1B (endoplasmic reticulum oxidoreductase 1 beta)
- CYP19A1 (cytochrome P450 family 19 subfamily A member 1)
- MKLN1 (muskelin 1)
- CCND1 (cyclin D1)
- PTGDS (prostaglandin D2 synthase)
- MED12 (mediator complex subunit 12)
- SLC52A2 (solute carrier family 52 member 2)
- CCDC120 (coiled-coil domain containing 120)
- CRIP2 (cysteine rich protein 2)
- CBR1 (carbonyl reductase 1)
- PRMT3 (protein arginine methyltransferase 3)
- LHX6 (LIM homeobox 6)
- ZFYVE16 (zinc finger FYVE-type containing 16)
- AMDHD1 (amidohydrolase domain containing 1)
- SKI (SKI proto-oncogene)
- ZNF385A (zinc finger protein 385A)
- CTR9 (CTR9 component of Paf1/RNA polymerase II complex)
- ARHGEF7 (Rho guanine nucleotide exchange factor 7)
- MED23 (mediator complex subunit 23)
- MMP14 (matrix metallopeptidase 14)
- CNST (consortin, connexin sorting protein)
- INSIG2 (insulin induced gene 2)
- SHISA6 (shisa family member 6)
- TMEM62 (transmembrane protein 62)
- ALX4 (ALX homeobox 4)
- AJUBA (ajuba LIM protein)
- LSR (lipolysis stimulated lipoprotein receptor)
- MAST2 (microtubule associated serine/threonine kinase 2)
- RGS6 (regulator of G protein signaling 6)
- NOP56 (NOP56 ribonucleoprotein)
- OSGIN1 (oxidative stress induced growth inhibitor 1)
- FMO3 (flavin containing dimethylaniline monoxygenase 3)
- SLC2A2 (solute carrier family 2 member 2)
- RAP2C (RAP2C, member of RAS oncogene family)
- STON2 (stonin 2)
- ADGRG2 (adhesion G protein-coupled receptor G2)
- LARS2 (leucyl-tRNA synthetase 2, mitochondrial)
- LACC1 (laccase domain multifunctional purine nucleosidase 1)
- MAGI2 (membrane associated guanylate kinase, WW and PDZ domain containing 2)
- AIM2 (absent in melanoma 2)
- GOLGA4 (golgin A4)
- PRSS55 (serine protease 55)
- MRAP (melanocortin 2 receptor accessory protein)
- SLC15A1 (solute carrier family 15 member 1)
- EXT1 (exostosin glycosyltransferase 1)
- GLYCTK (glycerate kinase)
- TTC23 (tetratricopeptide repeat domain 23)
- TMEM141 (transmembrane protein 141)
- GRAMD1C (GRAM domain containing 1C)
- ABCB11 (ATP binding cassette subfamily B member 11)
- TMEM54 (transmembrane protein 54)
- DUSP6 (dual specificity phosphatase 6)
- ADO (2-aminoethanethiol dioxygenase)
- SCO2 (synthesis of cytochrome C oxidase 2)
- TMEM217B (transmembrane protein 217B)
- MYO1C (myosin IC)
- TANC1 (tetratricopeptide repeat, ankyrin repeat and coiled-coil containing 1)
- C12orf75 (chromosome 12 open reading frame 75)
- ELMO1 (engulfment and cell motility 1)

Decreased expression (315):
LAMP2, SYTL1, ECHS1, CELA1, SPAG7, PEX7, TGFBRAP1, SLC16A10, QDPR, ARL6IP1, ZFAND2A, ASNS, ALDH16A1, LGALS8, CYP8B1, PCCA, SIRT3, COMMD4, PSMA6, BAIAP2L1, COQ9, TPMT, SCRN2, NXPE2, PFKFB1,
ACADVL, PIPOX, GFM1, WDR93, ABHD4, NUDCD3, CEBPZOS, DLD, YIF1B, KLF10, BPHL, CASP3, HADH, CDC37, GNMT, PCCB, GNB2, CREG1, COPG2, SRGAP3, C12orf57, FAABTP, ADRB3, SRI, TBATA,
TAOK2, LGR4, AQP9, APIP, TMEM254, CD81, ENPP3, CYP27A1, STK16, NACA, C1D, TTC32, MCM10, CHMP1A, NAT9, TINAGL1, CDO1, TPST2, DLK1, CA12, DNASE2B, DMAC2, ARF5, FERMT2, SPOP,
UBE2H, AP3M1, GJB1, PHKG2, CSRP3, COG4, FCGRT, PAFAH2, CAPN2, SERHL2, IVD, ACSF3, AGXT, PHYHD1, TMEM183A, BSG, ABAT, TLCD1, CFI, SLC25A21, INCA1, METTL26, C6, NAP1L1, METTL23,
LCP1, DCAF11, COL18A1, C18orf32, SUMF1, SEPHS2, RABAC1, FOXA2, CPM, MICU2, TEX264, CFAP36, YOD1, PSMD2, CYTH1, DPYD, RCBTB1, KHDRBS3, SLC67A1, LONP1, SLC1A2, ECHDC1, PPP2R5A, TRIR, SELENOO,
PPM1K, RAB14, ACADSB, R3HDM4, KPNA4, DALRD3, ETFDH, ALDH6A1, ANKRD33B, PHB2, CORO1B, ZFAND4, SUB1, PSMB4, BCKDHB, SNX9, CPOX, DGAT2, AKR1A1, CRIPT, MYLK, MTCH1, SGTA, PGLS, HGFAC,
TFPI2, RNASE4, ALAS2, KCTD20, BMP1, PROZ, MCFD2, YIPF1, RPL3, LDAH, NR1H3, AKAP1, KCMF1, PSMA1, R3HDM2, PRDX3, GFM2, PRDX5, ATP6V0A1, AGXT2, PSMA5, GABARAPL1, IDH3B, RBKS, SORBS3,
CAMK1D, ADI1, SCP2, BCKDHA, PCDH1, GLUD1, COASY, ADORA1, SLC7A2, SLC25A23, RAB5B, HACD3, ERGIC3, NUDT12, UPB1, TBCB, SURF1, RPS15A, SLC22A4, TTC38, SCNN1A, ZNRF1, MACROH2A1, HAAO, NDUFAF7,
UBE2V2, SLC23A2, SLC38A4, RPS14, HBS1L, PLBD1, TPK1, SUGCT, CCDC152, GOLGA7, MIP, AKR7A2, LAP3, PEX5, SKIC8, PFKL, CYP46A1, MRPL49, ARFGAP2, SERPINF1, ATG7, ELOVL3, ST6GALNAC6, NIPSNAP1, ZNF473,
HSD17B10, TMEM63A, CPQ, APOH, MAFB, CALM2, HCRTR2, AIFM1, CYP2E1, TMEM203, NDUFS2, GNB1, ANPEP, PSMD3, ISCU, UBE2U, TTC39C, CHMP3, FABP2, ACADS, EMC7, HFE, WDR45, TAT, SYT1,
ETFA, HIBADH, FADS1, PLG, ARL6IP4, TXNRD2, AP2M1, TMEM176B, APOE, SYT11, TMEFF2, ACAT1, KCNN2, DTD1, PDK2, PSMB1, TMEM259, GALNS, PPP1R37, PMPCA, SETD3, SLC25A42, DHRS1, FDXR, MIMS2,
CRYZ, PTPRD, ACADM, STARD7, DPY19L3, LMTK1, CLCC1, HAO1, COX6A1, HSD3B7, PPIB, ALDH4A1, CBR4, H2AZ1, CLCN2, OTUB1, COMMD3, PSMC1, AGMAT, FAM222A, AAMP, PGAM1, ACAD8, TENM3, BLMH,
CDH2, CTSH, GCDH, PTGR2, LONP2, GRIP2, TMEM176A, GATB, LRPAP1, GNPTG, RPL17, TM2D2, H2AZ2, MOCS1, IDH1
